Organism: Homo sapiens
Source: Harmonizome dataset CMAP Signatures of Differentially Expressed Genes for Small Molecules
Set type: small molecule perturbation
Association: gene-small molecule associations by differential expression of gene following small molecule perturbation
Measurement: gene expression by microarray

Increased expression (100):
- AGPAT3 (1-acylglycerol-3-phosphate O-acyltransferase 3)
- AHI1 (Abelson helper integration site 1)
- ARTN (artemin)
- ATG3 (autophagy related 3)
- BBS9 (Bardet-Biedl syndrome 9)
- BTRC (beta-transducin repeat containing E3 ubiquitin protein ligase)
- CACYBP (calcyclin binding protein)
- CAMK2G (calcium/calmodulin dependent protein kinase II gamma)
- CIDEC (cell death inducing DFFA like effector c)
- CLCN6 (Cl-/H+ antiporter 6)
- CRY2 (cryptochrome circadian regulator 2)
- CUL7 (cullin 7)
- CYLD (CYLD lysine 63 deubiquitinase)
- DBT (dihydrolipoamide branched chain transacylase E2)
- DEAF1 (DEAF1 transcription factor)
- DHX34 (DExH-box helicase 34)
- DIAPH1 (diaphanous related formin 1)
- DIAPH2 (diaphanous related formin 2)
- EPHB3 (EPH receptor B3)
- F11R (F11 receptor)
- FASTKD2 (FASTK mitochondrial RNA regulator 2)
- FURIN (furin, paired basic amino acid cleaving enzyme)
- GLE1 (GLE1 RNA export mediator)
- GMPR (guanosine monophosphate reductase)
- GOLGA2 (golgin A2)
- GPR143 (G protein-coupled receptor 143)
- GREB1 (growth regulating estrogen receptor binding 1)
- HIGD2A (HIG1 hypoxia inducible domain family member 2A)
- HOXC10 (homeobox C10)
- HYI (hydroxypyruvate isomerase (putative))
- IL36G (interleukin 36 gamma)
- INPP4A (inositol polyphosphate-4-phosphatase type I A)
- INSIG1 (insulin induced gene 1)
- IQCK (IQ motif containing K)
- ITGA10 (integrin subunit alpha 10)
- KCNK15 (potassium two pore domain channel subfamily K member 15)
- KLHL24 (kelch like family member 24)
- LDLR (low density lipoprotein receptor)
- LMF1 (lipase maturation factor 1)
- LPIN1 (lipin 1)
- LRRC20 (leucine rich repeat containing 20)
- LRRC40 (leucine rich repeat containing 40)
- MAN1C1 (mannosidase alpha class 1C member 1)
- MIA2 (MIA SH3 domain ER export factor 2)
- MVD (mevalonate diphosphate decarboxylase)
- MVK (mevalonate kinase)
- NFIC (nuclear factor I C)
- NFKBIE (NFKB inhibitor epsilon)
- NPTX1 (neuronal pentraxin 1)
- ORAI2 (ORAI calcium release-activated calcium modulator 2)
- PAQR6 (progestin and adipoQ receptor family member 6)
- PBXIP1 (PBX homeobox interacting protein 1)
- PDPR (pyruvate dehydrogenase phosphatase regulatory subunit)
- PGAP1 (post-GPI attachment to proteins inositol deacylase 1)
- PHKA2 (phosphorylase kinase regulatory subunit alpha 2)
- PINK1 (PTEN induced kinase 1)
- PIP4K2B (phosphatidylinositol-5-phosphate 4-kinase type 2 beta)
- POLL (DNA polymerase lambda)
- PPIL2 (peptidylprolyl isomerase like 2)
- PPT2 (palmitoyl-protein thioesterase 2)
- PRRG2 (proline rich and Gla domain 2)
- RAB3A (RAB3A, member RAS oncogene family)
- RHOQ (ras homolog family member Q)
- RNPEPL1 (arginyl aminopeptidase like 1)
- RO60 (Ro60, Y RNA binding protein)
- RPA4 (replication protein A4)
- RYR1 (ryanodine receptor 1)
- S100A8 (S100 calcium binding protein A8)
- SCML2 (Scm polycomb group protein like 2)
- SH2B1 (SH2B adaptor protein 1)
- SIN3B (SIN3 transcription regulator family member B)
- SIRAL2 (SIR2 antiphage like 2)
- SLC16A3 (solute carrier family 16 member 3)
- SLC67A1 (solute carrier family 67 member 1)
- SMPDL3B (sphingomyelin phosphodiesterase acid like 3B)
- SND1-IT1 (SND1 intronic transcript 1)
- SPAG4 (sperm associated antigen 4)
- SQLE (squalene epoxidase)
- SUN1 (Sad1 and UNC84 domain containing 1)
- TAF9B (TATA-box binding protein associated factor 9b)
- TBX19 (T-box transcription factor 19)
- TFE3 (transcription factor binding to IGHM enhancer 3)
- TFPI2 (tissue factor pathway inhibitor 2)
- THBS3 (thrombospondin 3)
- TMC7 (transmembrane channel like 7)
- TMEM53 (transmembrane protein 53)
- TMPRSS2 (transmembrane serine protease 2)
- TNFAIP3 (TNF alpha induced protein 3)
- TRA2A (transformer 2 alpha homolog)
- TRAPPC14 (trafficking protein particle complex subunit 14)
- TRAPPC9 (trafficking protein particle complex subunit 9)
- TRIM25 (tripartite motif containing 25)
- UBOX5 (U-box domain containing 5)
- UBQLN4 (ubiquilin 4)
- UPK3B (uroplakin 3B)
- VEZT (vezatin, adherens junctions transmembrane protein)
- WNK1 (WNK lysine deficient protein kinase 1)
- YIF1B (Yip1 interacting factor homolog B, membrane trafficking protein)
- ZDHHC14 (zDHHC palmitoyltransferase 14)
- ZNF79 (zinc finger protein 79)

Decreased expression (97):
- TANC2 (tetratricopeptide repeat, ankyrin repeat and coiled-coil containing 2)
- SLC31A1 (solute carrier family 31 member 1)
- UBXN6 (UBX domain protein 6)
- ZNF654 (zinc finger protein 654)
- FADS3 (fatty acid desaturase 3)
- GSTM2 (glutathione S-transferase mu 2)
- BAX (BCL2 associated X, apoptosis regulator)
- PARPBP (PARP1 binding protein)
- ZNF211 (zinc finger protein 211)
- TRPM4 (transient receptor potential cation channel subfamily M member 4)
- ASB7 (ankyrin repeat and SOCS box containing 7)
- HIRA (histone cell cycle regulator)
- LMNB1 (lamin B1)
- ZBTB39 (zinc finger and BTB domain containing 39)
- CLSPN (claspin)
- TBCCD1 (TBCC domain containing 1)
- FASTKD5 (FASTK mitochondrial RNA regulator 5)
- TMUB2 (transmembrane and ubiquitin like domain containing 2)
- C1orf115 (chromosome 1 open reading frame 115)
- WDR44 (WD repeat domain 44)
- MTHFSD (methenyltetrahydrofolate synthetase domain containing)
- KCNS3 (potassium voltage-gated channel modifier subfamily S member 3)
- LNPEP (leucyl and cystinyl aminopeptidase)
- OSMR (oncostatin M receptor)
- HSD17B8 (hydroxysteroid 17-beta dehydrogenase 8)
- MMACHC (metabolism of cobalamin associated C)
- SUV39H2 (SUV39H2 histone lysine methyltransferase)
- SCYL2 (SCY1 like pseudokinase 2)
- C1orf35 (chromosome 1 open reading frame 35)
- PMP22 (peripheral myelin protein 22)
- APH1A (aph-1A gamma-secretase subunit)
- SUCO (SUN domain containing ossification factor)
- URGCP (upregulator of cell proliferation)
- PMM1 (phosphomannomutase 1)
- TRAPPC2 (trafficking protein particle complex subunit 2)
- PPP1R13L (protein phosphatase 1 regulatory subunit 13 like)
- JADE3 (jade family PHD finger 3)
- CASP3 (caspase 3)
- RNF31 (ring finger protein 31)
- GPR87 (G protein-coupled receptor 87)
- MAGOHB (mago homolog B, exon junction complex subunit)
- ZNF639 (zinc finger protein 639)
- CCNO (cyclin O)
- ZNF254 (zinc finger protein 254)
- IGFLR1 (IGF like family receptor 1)
- VWA1 (von Willebrand factor A domain containing 1)
- TSPAN5 (tetraspanin 5)
- RPS17P5 (ribosomal protein S17 pseudogene 5)
- ARHGAP10 (Rho GTPase activating protein 10)
- RNF19A (ring finger protein 19A, RBR E3 ubiquitin protein ligase)
- KLF3 (KLF transcription factor 3)
- GNAZ (G protein subunit alpha z)
- SLC38A6 (solute carrier family 38 member 6)
- ZNF552 (zinc finger protein 552)
- QTRT1 (queuine tRNA-ribosyltransferase catalytic subunit 1)
- TMSB15A (thymosin beta 15A)
- EGLN3 (egl-9 family hypoxia inducible factor 3)
- FKBP5 (FKBP prolyl isomerase 5)
- ASNSD1 (asparagine synthetase domain containing 1)
- SLC39A7 (solute carrier family 39 member 7)
- SLC47A1 (solute carrier family 47 member 1)
- MAP3K2 (mitogen-activated protein kinase kinase kinase 2)
- TUBA4A (tubulin alpha 4a)
- HP1BP3 (heterochromatin protein 1 binding protein 3)
- TXLNG (taxilin gamma)
- SIDT1 (SID1 transmembrane family member 1)
- RNF141 (ring finger protein 141)
- CBR4 (carbonyl reductase 4)
- PPP3R1 (protein phosphatase 3 regulatory subunit B, alpha)
- GTF3C4 (general transcription factor IIIC subunit 4)
- YIPF3 (Yip1 domain family member 3)
- NR1H2 (nuclear receptor subfamily 1 group H member 2)
- ZNF74 (zinc finger protein 74)
- PGGT1B (protein geranylgeranyltransferase type I subunit beta)
- IMPA1 (inositol monophosphatase 1)
- P2RY6 (pyrimidinergic receptor P2Y6)
- SNHG3 (small nucleolar RNA host gene 3)
- LYRM9 (LYR motif containing 9)
- GUSBP3 (GUSB pseudogene 3)
- ASH1L (ASH1 like histone lysine methyltransferase)
- EML4 (EMAP like 4)
- TMEM242 (transmembrane protein 242)
- DIP2A (DIP2 acetate--CoA ligase A)
- GTF2I (general transcription factor IIi)
- ARHGEF16 (Rho guanine nucleotide exchange factor 16)
- CCDC91 (coiled-coil domain containing 91)
- CA11 (carbonic anhydrase 11 (inactive))
- CCDC6 (coiled-coil domain containing 6)
- ZNF770 (zinc finger protein 770)
- EMSY (EMSY transcriptional repressor, BRCA2 interacting)
- PRKX (protein kinase cAMP-dependent X-linked catalytic subunit)
- NEAT1 (nuclear paraspeckle assembly transcript 1)
- SH2B3 (SH2B adaptor protein 3)
- LIG4 (DNA ligase 4)
- ZCCHC8 (zinc finger CCHC-type containing 8)
- PTPN13 (protein tyrosine phosphatase non-receptor type 13)
- ZNF669 (zinc finger protein 669)

Gene set: prazosin-942
